Set: BRD-K53308430_-666_MCF7_6.0_h_10.0_um
Species: Homo sapiens
Database: Harmonizome dataset LINCS L1000 CMAP Signatures of Differentially Expressed Genes for Small Molecules
Set type: small molecule perturbation
Association: gene-small molecule associations by differential expression of gene following small molecule perturbation
Measurement: gene expression by L1000 assay

Increased expression (75):
1060P11.3 ADGRE5 AKAP12 ALDOC ANXA6 APOD C7 CCL20 CDC42EP3 CDKN1A CEACAM6 CEP15 CHRDL1 COL14A1 DCLK1 DDIT4 DDX17 DNAJC12 ENPP1 FKBP1B FXYD2 GDF15 GEM GLRX GULP1
HES1 HMOX1 HSD17B11 HSPA6 HSPB8 ID4 IER3 LGALS3BP LXN LYZ MCAM MGP MLLT11 MMP7 NEFL NR2F2 NTS PGK1 PIR PLOD2 PNMA2 PRAF2 PRKACB PROCR PROM1
PRUNE2 QPCT RAB29 RFX5 RGS4 S100P SCYL3 SELENBP1 SLC11A2 SRGN STS SYT1 TBPL1 TFPI TM4SF1 TMEM176A TMEM176B TMEM47 TMT1A TSPAN1 TSPAN8 UCHL1 UGCG WFDC2 WWTR1

Decreased expression (21):
- AKAP8 (A-kinase anchoring protein 8)
- BLCAP (BLCAP apoptosis inducing factor)
- CDK6 (cyclin dependent kinase 6)
- CHD7 (chromodomain helicase DNA binding protein 7)
- CLTB (clathrin light chain B)
- DDX3Y (DEAD-box helicase 3 Y-linked)
- FABP5 (fatty acid binding protein 5)
- KRT5 (keratin 5)
- KRT6A (keratin 6A)
- KRT6B (keratin 6B)
- LMNA (lamin A/C)
- PDGFA (platelet derived growth factor subunit A)
- PKP3 (plakophilin 3)
- RPS4Y1 (ribosomal protein S4 Y-linked 1)
- S100A7 (S100 calcium binding protein A7)
- SMAD1 (SMAD family member 1)
- SOX11 (SRY-box transcription factor 11)
- SPRR1B (small proline rich protein 1B)
- ZCCHC2 (zinc finger CCHC-type containing 2)
- ZFP36L2 (ZFP36 like 2 zinc finger CCCH-type)
- ZNF91 (zinc finger protein 91)
